Organism: Homo sapiens
Source: ChEA3 benchmark signatures
Content: genes that go up after a single transcription factor is knocked out, knocked down or overexpressed (GEO study)

Genes (333):
ABCA8, ABHD4, ACP3, ADA, ADCY6, ADD3, ADGRL2, ADM, AFDN-DT, AHNAK2, ALDH1A3, ANGPT1, ANKRA2, ANKRD13C-DT, ANO10, ANOS1, ANXA4, APH1B, AQP1, ARHGAP29, ARHGAP44, ARID5B, ARL6IP5, ARMCX1, ARSJ,
ASNS, ATP10D, ATP2B1, ATP2B4, BBOF1, BEND5, BGN, BMP5, BTG1, BTN3A3, CA12, CALHM2, CAPN1, CCL2, CCNG2, CCPG1, CDC42EP3, CDH10, CDH2, CHAC1, CHST15, CHST2, CLEC2B, CLIP3, CLU,
COL1A2, COL3A1, COL5A2, COL6A3, CORO2B, CPE, CRABP2, CREB3L1, CRYAB, CRYBG1, CTH, CTSO, CUL7, CXCL12, CXCL14, CXCL8, CYP1B1, DCLK1, DDIT3, DDIT4, DDX60, DIAPH3, DKK1, DLX2, DNAJB2,
DNAJC15, DPYD, DSP, DZIP3, EHD3, EMP1, ENC1, EPS8, ETHE1, EYA1, FAM110B, FAM114A1, FAP, FAR2, FBN1, FGL2, FILIP1L, FLRT1, FOXO1, FRMD4A, FZD7, GAP43, GAS2, GAS7, GDF15,
GEM, GMPPA, GNAI1, GPNMB, GSDME, GSE1, GSTT1, GUCY1A2, H1-0, H2BC21, HDAC5, HEBP2, HEY1, HMGCL, HMOX1, HOXB2, HS1BP3, HTRA1, IFI44L, IFIT1, IFT70A, IGFBP2, IGFBP3, IGFBP5, IGSF3,
IL10RB, IL33, IL7R, INHBE, INSIG1, IQGAP2, IRF9, ITGA4, ITGA6, ITPR1, ITPRID2, JUP, KANSL1L, KAT6B, KCNMB4, KDELR3, KDM5B, KIFAP3, KLHL24, LAMA5, LAMC1, LARP6, LGALS3, LGR4, LIPA,
LOX, LRP10, LRRC17, LRRC49, LXN, LYRM9, MAGED2, MANBA, MAP3K7CL, MARCKS, MCTP1, MEF2C, MEIS2, MFAP4, MGP, MICAL1, MSRB2, MT1H, MT1HL1, MT1X, MT2A, MTUS1, MVP, MXD4, MXI1,
MYLK, NBEA, NBL1, NBR1, NEFL, NEFM, NES, NID2, NLRP1, NNMT, NR3C1, NREP, NUPR1, NYNRIN, OLFML2A, OPTN, ORAI3, P4HA2, PAMR1, PAX6, PCK2, PCTP, PDCD4, PDGFRA, PDGFRB,
PDGFRL, PDLIM1, PDZD2, PEG10, PHF21A, PHLDA1, PI15, PIGV, PITX2, PKIA, PLA2G4A, PLAC1, PLAT, PLAU, PLD1, PLK2, PNRC1, POLD4, POSTN, PPFIBP1, PPP1R26, PPP1R3C, PPP1R9A, PRPH, PSD3,
PTGS2, PTX3, QPRT, RFTN1, RFX3, RGS16, RGS20, RGS4, RHOBTB1, ROBO1, RPS6KA2, RPS6KA5, RTN1, S100A4, SASH1, SAT1, SELENBP1, SEMA3A, SERPINE1, SERPINF1, SH3BP5, SIGLEC15, SLAMF1, SLC12A8, SLC14A1,
SLC17A5, SLC2A14, SLC2A3, SLC30A1, SLC5A3, SMAD3, SNAI2, SNX7, SOBP, SORL1, SOSTDC1, SOX9, SPARCL1, SPATA20, SPATA7, SPOCK1, SPP1, SPRY1, SPRY2, SREBF1, SSBP2, STC1, STK17B, STON1, STXBP1,
SULT1E1, SUPT3H, SYK, SYNE3, SYT11, TACC2, TBC1D19, TCF7L2, TDO2, TENM3, TFAP2B, TGFB1I1, TGFBI, TGFBR3, THSD7A, TIMP4, TLE1, TLE2, TLE4, TLR3, TM7SF2, TMEM100, TMEM158, TMEM187, TMEM45A,
TNFSF15, TP53I3, TPCN1, TPK1, TRAF3IP2, TRIB3, TRIL, TRIM62, TRO, TRPS1, TSC22D1, TSPAN31, TSPAN5, TTLL1, TYRP1, UBE2H, UBE2L6, UNC5C, VCAM1, VCAN, VLDLR, WBP1L, WDR13, WIPI1, ZBTB38,
ZC2HC1A, ZCCHC24, ZFHX4, ZIC1, ZKSCAN7, ZNF423, ZNF571, ZNF804A

Experiment: FLI1 KD HUMAN GSE27524 CREEDSID GENE 1602 UP
